Organism: Homo sapiens
Source: Harmonizome dataset LINCS L1000 CMAP CRISPR Knockout Consensus Signatures
Set type: gene perturbation
Association: gene-gene associations by differential expression of gene A following perturbation of gene B
Measurement: gene expression by L1000 assay

Increased expression (250):
SSBP2, PRKCA, TSPAN7, NES, ALDH1A2, ANXA1, NR2F1, GPM6A, FABP7, ID4, SRC, OLFM4, ARID4A, SPARC, DAXX, S100B, EGR2, LGALS13, SLC4A4, HERPUD1, ADD3, ADO, NUDT21, DIRAS3, SYNM,
PLAT, SALL2, DPYD, GAP43, PCYOX1L, FBXO11, PDE4B, ATP1A2, RCAN1, BEX1, CDKN2C, GASK1B, LGALS3, ABCG2, PITX3, NETO2, HEPH, FGFR3, DMD, PEG3, B4GALT6, LMNB1, GPA33, DEFA5, MAP2K6,
SORBS1, GREB1, A2M, LRRN3, PDE8B, MGP, GLIPR1, CNR1, METRN, FCGBP, LGALS1, PLP1, CD96, PTPRZ1, C1orf54, UNC119B, CDC42EP4, SLC16A4, PLCB1, DHRS11, PLPBP, NTS, MARCKSL1, PMP2, CDC42,
CDKN1B, DHRS3, PCSK1, DCK, ESD, GINS2, OGN, CLCA1, CCNA2, SLC35A5, GRIA2, AOC1, RUBCNL, ELOVL2, SUCLG2, ARG2, RCBTB2, CXCL12, MPO, C1QBP, PGAP1, ADRA2A, IMPDH2, CDH2, BIRC5,
PTCH1, NELL2, HADHA, TMEM38B, DLK1, RBBP4, IGFBP5, LCP1, NRN1, PKIA, GRAMD1C, SKIC8, PCP4, GPR183, ARHGAP15, PRMT1, SELENOW, PRIM1, NTRK2, DCXR, TARBP1, PRUNE2, SLC2A4RG, FAR2, GATD3,
DCUN1D4, SELL, PENK, POSTN, GPD1L, PELI2, PDE4D, FABP5, TMEM158, OIP5, GNAS, MARCKS, THYN1, ME2, SRR, WWTR1, NELL1, ZBED8, NID1, CHP1, SLC26A3, NUP37, PHLDA1, AKAP7, HAT1,
MATN2, TIMM22, SET, ACE2, PRKD3, TMEM255A, RCN2, HMGCR, TAL1, RPS6KA2, KCNJ16, PTPRN2, SELENOP, DHFR, DEFA6, FGF1, TCF21, SAP30, ALDH6A1, FHL1, PRKCQ, TRMT5, ACTA2, SULT1B1, RAD54B,
ENDOD1, ATXN1, MEN1, GYPC, B3GNT1, CETN2, ARHGAP6, DDX11, PSMD10, DCTN4, NME4, AK4, TFDP1, ITM2A, VBP1, MAL, AFG2B, KRCC1, HS2ST1, OLFM1, KRT20, PBX1, NREP, FABP1, CAST,
SLC22A4, ADORA2B, ATP1B2, TEK, SPINK2, ERAP2, MATR3, PITPNC1, PSRC1, LRP4, C7, GNS, SERPINA3, SPRED2, TGFBR2, ZFP36L2, CLIP3, NT5DC2, DMAC2L, PCDH9, COMMD10, NUSAP1, PLPP3, EAPP, RHOBTB3,
SV2A, GPM6B, GDI2, PARM1, CD1E, SELENOF, PTTG1, PDIA3, FKBP10, DIAPH2, IFRD2, NEFH, SNAP25, RSL24D1, PPP3CB, CSPG5, LAMP3, KIF20A, ATP5F1C, AQP4, ANPEP, MSX1, C9orf40, TXNDC9, STON1

Decreased expression (248):
HSPB1 KRT7 HMGCS1 PERP KRT14 S100A8 CFB DSP CXCL10 MAP7 HMOX1 KRT17 TYMP IFI27 COMP CDKN1A NEAT1 TNS3 SKIC2 INHBA HSPA6 S100A11 PIP KRT23 DNAJA3
CD55 STXBP2 KLF2 PPL UPK1B S100A2 SPON2 SLPI STK26 CCN3 HSPA1A SH3BP4 ACSL1 PLXNC1 FGL1 SIK1 POLDIP2 NNMT IL32 REXO2 TUBA4A SLC31A2 GAS6 BICC1 CEBPB
SNAI2 SOD2 ITSN2 ENAH THBS2 PLXND1 CLU CXCL9 AKR1C2 KRT16 CD163 GLA LCN2 S100A9 SEMA3C SMAD7 SLC2A6 DNAJB2 TPSAB1 HSPB8 TUFT1 IL6 UCP2 C1QB NPC1
DSE TAP1 IGF2R RRAGD PPFIA1 IL1RN RGS16 KAZN G0S2 COL11A1 SQSTM1 SLC39A8 ASS1 RHOB VPS4B LOXL1 AMDHD2 AKAP9 PRRC2C CHPF2 RHOD CEL MICAL2 OSBPL10 SHTN1
AEBP1 FTH1 PLXNA1 DUSP4 TBC1D9 CP ALDH2 MYO6 ASPN SERPING1 SLCO4A1 TMEM45A COL7A1 PLK2 FBLN2 AKR1C1 AMIGO2 MAGEA3 ZNF91 ADAMTS1 FSTL3 GALNT14 COL16A1 PARP12 GAL
ANGPTL4 EZR IL11 CTSK ACTN4 KIAA0930 H1-0 TCIRG1 GREM1 AMOTL2 SERPINB5 PLPP2 ANO1 LAMB3 PLEKHM1 ERBB3 EXT1 CX3CR1 RUNX3 CST6 CD37 NOTCH2NLA PYCARD NCALD PLA1A
LAMC2 PTGS2 SLC38A1 GPRC5A MIR22HG PLAAT3 EPHA2 RAP1GAP2 LYPD3 DUSP7 MLPH UNC93B1 ITGB5 DOCK9 NKG7 FMOD BCL2L1 PGGHG RAPSN JUNB GPX3 BST2 COL9A2 ADCY9 CYP2C8
CFH PRKCZ CRP RAB8A MUC5B FGA CALML5 ALDH8A1 INPP4B MICAL1 PPP1R3C KDELR3 CYB5A BIK DAPK1 UGT2B4 ITIH1 RAB17 INPPL1 STC2 SDC1 ARAP1 MMP9 ECM1 C11orf24
SIGLEC15 MFAP5 WASHC5 FBXW12 GNG11 SLC22A1 HSPA4L SPP1 LRRC32 STAT1 MAD1L1 FOSB SF3B2 CDC34 CD40 ACADVL VTCN1 GPX2 TIMP3 FGB AP3D1 ESR1 CRCT1 TSC22D2 TSPO
TGM2 TNFRSF10B OLFML2B KLC1 KRT6A STK25 SPRR2B LIMS1 SOCS1 HMGN3 JMJD6 GOLGA4 IL18 FABP4 PYGL CTSV FCGR3B LRPAP1 AHNAK2 BHMT2 PFDN2 CCL8 C3

Gene set: DPPA4
developmental pluripotency associated 4.  (NCBI Entrez Gene Database, 55211)
Link: https://ncbi.nlm.nih.gov/gene/55211
